# ZFAND2B

Organism: Homo sapiens
Source: CM4AI KOLF21J CRISPRi Gene Perturbation Atlas, Harmonizome

Up-regulated genes (225):
VCX2, ATF6B, DYTN, KCNN4, LILRA6, USP46, PDILT, DIPK2B, RPS19BP1, KLRF1, GPR179, ASB9, SGIP1, SLC22A9, SCML4, GNRHR, EIF3H, WDR83OS, IRGQ, KRI1, SLFN11, SELPLG, HAO2, CELF6, TECR,
MCIDAS, TIGIT, HUS1B, ANGPTL7, CHIT1, PRR20G, OTOP2, CYP2A6, KCNJ3, CLCN6, SLC26A4, TSPO2, PFN3, DCT, NPAS4, HSP90AA1, OAS1, CRISPLD2, WNT7B, TRADD, IGFL2, CMTM5, EDDM3A, MYBPC3, PHOX2A,
MIOX, GFM2, PRICKLE2, SOSTDC1, OR11G2, SIM1, SLFN14, CCDC27, MYOC, GSC2, DBH, LIX1, SH2D2A, BTBD16, GRM2, LGALS4, F2RL1, YIPF7, SELENOT, HELT, MMRN1, PSG7, EDN3, MSL1, VGLL4,
PPIP5K2, ADA2, PF4V1, RXFP2, STK32C, SPACA5, SLC22A16, TMPRSS6, ETS1, EVPLL, MGLL, CEACAM6, DHH, PIGX, ATG16L1, TLX2, NNMT, KCNA1, ERICH3, C9orf152, NUTM2D, HBM, DYNLRB1, SPTAN1, TPBGL,
HAPSTR2, ERVV-1, PAX6, ERI1, RNF157, BTN1A1, C5AR2, SEC14L3, UGT1A8, DNASE2B, TOR1AIP1, DENND11, CLEC1A, OSGEP, LGALS12, ZNF384, TAS2R19, CTAG2, FANCD2, DHRS9, CLEC18C, APOH, CIB3, CRADD, LRRC3C,
F2RL3, NUTM2F, OR1C1, LMNB2, PON2, C1QTNF9, C5orf46, CACNA1S, MTA1, APH1A, AVP, ABCA8, GALNT17, CCDC141, CIMIP2B, WNK4, C1orf232, CTNS, S100A5, FGF6, TSPAN32, NTMT2, MOS, ITGBL1, TAS2R50,
FAM221B, C9orf50, TAP1, AKR1B15, ASIC3, CRYGB, TP53AIP1, PLSCR5, KCNJ1, CLTA, RHOF, C17orf113, LRRC40, RREB1, SBSN, PCDHA8, PHOSPHO1, TNFSF18, UGT1A9, TEX36, SLC24A3, DMRTC1B, ADAMDEC1, ARHGAP17, SLC26A7,
VWA7, NR1H4, FNDC9, PIM2, SLC17A8, GRK1, TBXT, TAS2R10, RABGAP1, NIPAL4, CLEC18A, LRRK1, SRD5A2, PRRC2C, ANTXRL, SPRR2A, TNFSF15, ZC2HC1B, GRIN3A, NPM3, ANKRD60, KIAA1755, HBA1, SLC35B4, CALCOCO2,
XKR3, TMEM95, NOL6, C5orf52, PSG9, MORC1, GGT7, AOC1, TAS1R1, EIF1AD, CABP4, TMEM132E, UBQLN3, MT1A, PTGFR, SCN2B, DDX53, NOTCH2NLB, CATIP, SLC30A4, ADM2, MYLK2, PRM1, TNFRSF9, GSC
